Organism: Homo sapiens
Source: Harmonizome dataset Tahoe Therapeutics Tahoe 100M Perturbation Atlas
Set type: drug perturbation
Association: gene-drug perturbation associations by differential expression of gene following drug perturbation
Measurement: gene expression by RNA-seq

Increased expression (100):
- COL6A3 (collagen type VI alpha 3 chain)
- CDH13 (cadherin 13)
- COL1A1 (collagen type I alpha 1 chain)
- SPOCK1 (SPARC (osteonectin), cwcv and kazal like domains proteoglycan 1)
- EXT1 (exostosin glycosyltransferase 1)
- TGFBI (transforming growth factor beta induced)
- TRIO (trio Rho guanine nucleotide exchange factor)
- GBE1 (1,4-alpha-glucan branching enzyme 1)
- NKAIN3 (sodium/potassium transporting ATPase interacting 3)
- ITGA5 (integrin subunit alpha 5)
- COL5A1 (collagen type V alpha 1 chain)
- KCNMA1 (potassium calcium-activated channel subfamily M alpha 1)
- ANKRD11 (ankyrin repeat domain 11)
- COL6A2 (collagen type VI alpha 2 chain)
- ACTG1 (actin gamma 1)
- NDRG1 (N-myc downstream regulated 1)
- TMEM158 (transmembrane protein 158)
- RABGEF1 (RAB guanine nucleotide exchange factor 1)
- PABPC1 (poly(A) binding protein cytoplasmic 1)
- FBN1 (fibrillin 1)
- GNB1 (G protein subunit beta 1)
- LPP (LIM domain containing preferred translocation partner in lipoma)
- FTH1 (ferritin heavy chain 1)
- PDLIM5 (PDZ and LIM domain 5)
- CALU (calumenin)
- ASAP1 (ArfGAP with SH3 domain, ankyrin repeat and PH domain 1)
- NAV2 (neuron navigator 2)
- PSD3 (pleckstrin and Sec7 domain containing 3)
- COL7A1 (collagen type VII alpha 1 chain)
- JARID2 (jumonji and AT-rich interaction domain containing 2)
- ADAMTS6 (ADAM metallopeptidase with thrombospondin type 1 motif 6)
- CADM1 (cell adhesion molecule 1)
- NAV1 (neuron navigator 1)
- P4HB (prolyl 4-hydroxylase subunit beta)
- NALF1 (NALCN channel auxiliary factor 1)
- PDE10A (phosphodiesterase 10A)
- CXCL8 (C-X-C motif chemokine ligand 8)
- APP (amyloid beta precursor protein)
- AGAP1 (ArfGAP with GTPase domain, ankyrin repeat and PH domain 1)
- PTK2 (protein tyrosine kinase 2)
- GRB10 (growth factor receptor bound protein 10)
- FMNL2 (formin like 2)
- PTPRG (protein tyrosine phosphatase receptor type G)
- EEF2 (eukaryotic translation elongation factor 2)
- TPM4 (tropomyosin 4)
- DOCK5 (dedicator of cytokinesis 5)
- PLEC (plectin)
- TPT1 (tumor protein, translationally-controlled 1)
- LOX (lysyl oxidase)
- TTC3 (tetratricopeptide repeat domain 3)
- KMT2C (lysine methyltransferase 2C)
- HIPK2 (homeodomain interacting protein kinase 2)
- RUNX1 (RUNX family transcription factor 1)
- LRRFIP1 (LRR binding FLII interacting protein 1)
- RAB7A (RAB7A, member RAS oncogene family)
- VCL (vinculin)
- SEC31A (SEC31 homolog A, COPII component)
- SEMA5A (semaphorin 5A)
- RPL28 (ribosomal protein L28)
- ATXN1 (ataxin 1)
- MAGI2 (membrane associated guanylate kinase, WW and PDZ domain containing 2)
- CDK13 (cyclin dependent kinase 13)
- CCNY (cyclin Y)
- FNIP1 (folliculin interacting protein 1)
- HSPA9 (heat shock protein family A (Hsp70) member 9)
- SMYD3 (SET and MYND domain containing 3)
- ZFAND3 (zinc finger AN1-type containing 3)
- LIMS1 (LIM zinc finger domain containing 1)
- IQGAP1 (IQ motif containing GTPase activating protein 1)
- ZSWIM6 (zinc finger SWIM-type containing 6)
- CALD1 (caldesmon 1)
- FGFR1 (fibroblast growth factor receptor 1)
- CMIP (c-Maf inducing protein)
- GANAB (glucosidase II alpha subunit)
- HP1BP3 (heterochromatin protein 1 binding protein 3)
- GARS1 (glycyl-tRNA synthetase 1)
- MRPS6 (mitochondrial ribosomal protein S6)
- KPNA4 (karyopherin subunit alpha 4)
- ITPR1 (inositol 1,4,5-trisphosphate receptor type 1)
- ENO1 (enolase 1)
- UBE2E2 (ubiquitin conjugating enzyme E2 E2)
- PRELID2 (PRELI domain containing 2)
- EGFR (epidermal growth factor receptor)
- SIK3 (SIK family kinase 3)
- MMAB (metabolism of cobalamin associated B)
- IARS1 (isoleucyl-tRNA synthetase 1)
- ZCCHC7 (zinc finger CCHC-type containing 7)
- GLIS3 (GLIS family zinc finger 3)
- SEC61A1 (SEC61 translocon subunit alpha 1)
- TRPS1 (transcriptional repressor GATA binding 1)
- PARD3 (par-3 family cell polarity regulator)
- ITPR3 (inositol 1,4,5-trisphosphate receptor type 3)
- GFPT1 (glutamine--fructose-6-phosphate transaminase 1)
- CUX1 (cut like homeobox 1)
- RPS6 (ribosomal protein S6)
- JUN (Jun proto-oncogene, AP-1 transcription factor subunit)
- KHDRBS1 (KH RNA binding domain containing, signal transduction associated 1)
- GSK3B (glycogen synthase kinase 3 beta)
- IMMP2L (inner mitochondrial membrane peptidase subunit 2)
- HILPDA (hypoxia inducible lipid droplet associated)

Decreased expression (100):
- SPARC (secreted protein acidic and cysteine rich)
- CD44 (CD44 molecule (IN blood group))
- SERPINE1 (serpin family E member 1)
- ITGA2 (integrin subunit alpha 2)
- STAT1 (signal transducer and activator of transcription 1)
- MT2A (metallothionein 2A)
- GAPDH (glyceraldehyde-3-phosphate dehydrogenase)
- HSPA5 (heat shock protein family A (Hsp70) member 5)
- IL6ST (interleukin 6 cytokine family signal transducer)
- ITGB1 (integrin subunit beta 1)
- NPM1 (nucleophosmin 1)
- ARRDC3 (arrestin domain containing 3)
- TNIP1 (TNFAIP3 interacting protein 1)
- POSTN (periostin)
- TFPI (tissue factor pathway inhibitor)
- PTMA (prothymosin alpha)
- TMSB10 (thymosin beta 10)
- B2M (beta-2-microglobulin)
- PKM (pyruvate kinase M1/2)
- STC1 (stanniocalcin 1)
- IFIT3 (interferon induced protein with tetratricopeptide repeats 3)
- LDHA (lactate dehydrogenase A)
- ERRFI1 (ERBB receptor feedback inhibitor 1)
- PARP14 (poly(ADP-ribose) polymerase family member 14)
- WWTR1 (WW domain containing transcription regulator 1)
- VCAN (versican)
- SAMD9 (sterile alpha motif domain containing 9)
- DPYSL3 (dihydropyrimidinase like 3)
- ALCAM (activated leukocyte cell adhesion molecule)
- ANTXR2 (ANTXR cell adhesion molecule 2)
- FTL (ferritin light chain)
- CALM2 (calmodulin 2)
- YWHAZ (tyrosine 3-monooxygenase/tryptophan 5-monooxygenase activation protein zeta)
- KLF7 (KLF transcription factor 7)
- MARCKS (myristoylated alanine rich protein kinase C substrate)
- HAS2 (hyaluronan synthase 2)
- SMAD3 (SMAD family member 3)
- MX2 (MX dynamin like GTPase 2)
- NAMPT (nicotinamide phosphoribosyltransferase)
- RPL7 (ribosomal protein L7)
- VEGFA (vascular endothelial growth factor A)
- IFI6 (interferon alpha inducible protein 6)
- PLOD2 (procollagen-lysine,2-oxoglutarate 5-dioxygenase 2)
- HNRNPU (heterogeneous nuclear ribonucleoprotein U)
- CSF1 (colony stimulating factor 1)
- CALM1 (calmodulin 1)
- F3 (coagulation factor III, tissue factor)
- IGFBP7 (insulin like growth factor binding protein 7)
- TOP2A (DNA topoisomerase II alpha)
- HNRNPA2B1 (heterogeneous nuclear ribonucleoprotein A2/B1)
- PNRC1 (proline rich nuclear receptor coactivator 1)
- RPS2 (ribosomal protein S2)
- IFNGR1 (interferon gamma receptor 1)
- IGFBP3 (insulin like growth factor binding protein 3)
- FBXO32 (F-box protein 32)
- KMT2E (lysine methyltransferase 2E (inactive))
- TMSB4X (thymosin beta 4 X-linked)
- H1-4 (H1.4 linker histone, cluster member)
- SERINC3 (serine incorporator 3)
- RPL32 (ribosomal protein L32)
- TIMP1 (TIMP metallopeptidase inhibitor 1)
- HIF1A (hypoxia inducible factor 1 subunit alpha)
- CENPF (centromere protein F)
- MT1X (metallothionein 1X)
- DHRS3 (dehydrogenase/reductase 3)
- SQLE (squalene epoxidase)
- UBC (ubiquitin C)
- INHBA (inhibin subunit beta A)
- SRGN (serglycin)
- TMEM123 (transmembrane protein 123)
- ICAM1 (intercellular adhesion molecule 1)
- FCHSD2 (FCH and double SH3 domains 2)
- SLC20A1 (solute carrier family 20 member 1)
- NFKBIZ (NFKB inhibitor zeta)
- ERAP2 (endoplasmic reticulum aminopeptidase 2)
- ELL2 (elongation factor for RNA polymerase II 2)
- WTAP (WT1 associated protein)
- RIPK2 (receptor interacting serine/threonine kinase 2)
- HSP90B1 (heat shock protein 90 beta family member 1)
- LMAN1 (lectin, mannose binding 1)
- CUL4B (cullin 4B)
- TUBA1B (tubulin alpha 1b)
- XPO1 (exportin 1)
- CALR (calreticulin)
- AHR (aryl hydrocarbon receptor)
- MTSS1 (MTSS I-BAR domain containing 1)
- EIF2AK2 (eukaryotic translation initiation factor 2 alpha kinase 2)
- RPL14 (ribosomal protein L14)
- IFIH1 (interferon induced with helicase C domain 1)
- CAPRIN1 (cell cycle associated protein 1)
- PDCD5 (programmed cell death 5)
- SOCS5 (suppressor of cytokine signaling 5)
- TM4SF1 (transmembrane 4 L six family member 1)
- C1GALT1 (core 1 synthase, glycoprotein-N-acetylgalactosamine 3-beta-galactosyltransferase 1)
- THBS1 (thrombospondin 1)
- IRF2BP2 (interferon regulatory factor 2 binding protein 2)
- GATA6 (GATA binding protein 6)
- SEC14L2 (SEC14 like lipid binding 2)
- INSIG2 (insulin induced gene 2)
- HSP90AB1 (heat shock protein 90 alpha family class B member 1)

Gene set: Cysteamine (hydrochloride)_HS-578T
Cysteamine (hydrochloride) perturbation in HS-578T cell line (Tahoe Therapeutics)
